Gene set: AD-66-NO48_1uM
Species: Homo sapiens
Database: Harmonizome dataset NIBR DRUG-seq U2OS MoA Box Gene Expression Profiles
Description: Dose=1uM, Glyburide, K(ATP) Channel Blockers targeting KCNJ8, KCNJ11, ABCC8, ABCC9 (Novartis, 3488)
Link: https://pubchem.ncbi.nlm.nih.gov/compound/3488
Set type: drug perturbation
Association: gene-drug perturbation associations by differential expression of gene following drug perturbation
Measurement: gene expression by RNA-seq

Increased expression (93):
- RPLP1 (ribosomal protein lateral stalk subunit P1)
- RPL35 (ribosomal protein L35)
- TMSB10 (thymosin beta 10)
- RPLP2 (ribosomal protein lateral stalk subunit P2)
- C19orf33 (chromosome 19 open reading frame 33)
- RPS21 (ribosomal protein S21)
- RPL36 (ribosomal protein L36)
- RPS19 (ribosomal protein S19)
- UQCR11 (ubiquinol-cytochrome c reductase, complex III subunit XI)
- TMEM258 (transmembrane protein 258)
- COX6B1 (cytochrome c oxidase subunit 6B1)
- RPS29 (ribosomal protein S29)
- SF3B5 (splicing factor 3b subunit 5)
- ELOB (elongin B)
- ROMO1 (reactive oxygen species modulator 1)
- RPS15 (ribosomal protein S15)
- FAU (FAU ubiquitin like and ribosomal protein S30 fusion)
- CISD3 (CDGSH iron sulfur domain 3)
- UBL5 (ubiquitin like 5)
- ZNHIT1 (zinc finger HIT-type containing 1)
- UBA52 (ubiquitin A-52 residue ribosomal protein fusion product 1)
- RPS10 (ribosomal protein S10)
- RPL38 (ribosomal protein L38)
- RPS28 (ribosomal protein S28)
- RPS27 (ribosomal protein S27)
- COX7A2 (cytochrome c oxidase subunit 7A2)
- RPL37 (ribosomal protein L37)
- ATOX1 (antioxidant 1 copper chaperone)
- NDUFA3 (NADH:ubiquinone oxidoreductase subunit A3)
- MICOS13 (mitochondrial contact site and cristae organizing system subunit 13)
- RSL24D1 (ribosomal L24 domain containing 1)
- LAMTOR4 (late endosomal/lysosomal adaptor, MAPK and MTOR activator 4)
- S100A9 (S100 calcium binding protein A9)
- RPL37A (ribosomal protein L37a)
- NDUFA11 (NADH:ubiquinone oxidoreductase subunit A11)
- UQCR10 (ubiquinol-cytochrome c reductase, complex III subunit X)
- UQCRQ (ubiquinol-cytochrome c reductase complex III subunit VII)
- SERF2 (small EDRK-rich factor 2)
- PHPT1 (phosphohistidine phosphatase 1)
- NAA38 (N-alpha-acetyltransferase 38, NatC auxiliary subunit)
- SELENOW (selenoprotein W)
- RPS9 (ribosomal protein S9)
- RPS17 (ribosomal protein S17)
- LAGE3 (L antigen family member 3)
- ATP5F1E (ATP synthase F1 subunit epsilon)
- SIVA1 (SIVA1 apoptosis inducing factor)
- COX5B (cytochrome c oxidase subunit 5B)
- RPL27A (ribosomal protein L27a)
- RPL13A (ribosomal protein L13a)
- RPS12 (ribosomal protein S12)
- MZT2B (mitotic spindle organizing protein 2B)
- RPL18 (ribosomal protein L18)
- RPL18A (ribosomal protein L18a)
- RPS3 (ribosomal protein S3)
- RPS16 (ribosomal protein S16)
- RPL35A (ribosomal protein L35a)
- S100A6 (S100 calcium binding protein A6)
- POLR2L (RNA polymerase II, I and III subunit L)
- SSR4 (signal sequence receptor subunit 4)
- YIF1B (Yip1 interacting factor homolog B, membrane trafficking protein)
- TPM2 (tropomyosin 2)
- FES (FES proto-oncogene, tyrosine kinase)
- C5orf46 (chromosome 5 open reading frame 46)
- LGALS1 (galectin 1)
- ATP5ME (ATP synthase membrane subunit e)
- OST4 (oligosaccharyltransferase complex subunit 4, non-catalytic)
- RPS15A (ribosomal protein S15a)
- LSM7 (LSM7 homolog, U6 small nuclear RNA and mRNA degradation associated)
- VPS28 (VPS28 subunit of ESCRT-I)
- RPL34 (ribosomal protein L34)
- S100A2 (S100 calcium binding protein A2)
- DDTL (D-dopachrome tautomerase like)
- RPS5 (ribosomal protein S5)
- MRPL13 (mitochondrial ribosomal protein L13)
- RPL31 (ribosomal protein L31)
- LAMTOR1 (late endosomal/lysosomal adaptor, MAPK and MTOR activator 1)
- COX6A1 (cytochrome c oxidase subunit 6A1)
- MT1E (metallothionein 1E)
- PSMC3 (proteasome 26S subunit, ATPase 3)
- CENPX (centromere protein X)
- DGCR6L (DiGeorge syndrome critical region gene 6 like)
- MIEN1 (migration and invasion enhancer 1)
- RPL41 (ribosomal protein L41)
- LRRC75A (leucine rich repeat containing 75A)
- SELENOM (selenoprotein M)
- UQCRH (ubiquinol-cytochrome c reductase hinge protein)
- HSPA8 (heat shock protein family A (Hsp70) member 8)
- POLE4 (DNA polymerase epsilon 4, accessory subunit)
- GUK1 (guanylate kinase 1)
- TMA7 (translation machinery associated 7 homolog)
- RPL39 (ribosomal protein L39)
- GADD45GIP1 (GADD45G interacting protein 1)
- SNRPD2 (small nuclear ribonucleoprotein D2 polypeptide)

Decreased expression (14):
MYO5B, RPL11, SF3B6, LRRC37B, PRKD1, TARDBP, MCM3, PRKAR2A, ZCCHC3, NFKBIA, MAGED1, KPNB1, TIMMDC1, ARPC2
